Gene list: CRCGN016_MCF10A.TP53.M_24H:H11
Species: Homo sapiens
Database: Harmonizome dataset Carcinogenome Chemical Perturbation Carcinogenicity Signatures
Description: diallyl phthalate 33.15 um perturbation at 24 h in MCF10A.TP53.M (Carcinogenome)
Set type: small molecule perturbation
Association: gene-small molecule perturbation associations by differential expression of gene following small molecule perturbation
Measurement: gene expression by L1000 assay

Increased expression (17):
CARMIL1, SNAP25, CXCR4, RAB11FIP2, ADAM10, EMX2, ZMIZ1, SATB1, NSG2, SQOR, CNRIP1, KBTBD11, MAP7, STMN2, MGA, CASP7, RBFOX1

Decreased expression (22):
RNF167, PLK1, HMG20B, PFN1, RCE1, PPIC, PRPF4, KRT14, MSN, LAP3, CD58, TRAPPC6A, CENPT, MT1X, SETD1A, TES, COTL1, MRPL37, BCL7C, CCDC71, VAC14, NECTIN2
